Organism: Mus musculus
Source: Enrichr library SysMyo Muscle Gene Sets
Set type: genes differentially expressed in disease samples or models against controls
Resource: http://sys-myo.rhcloud.com/

Up-regulated or higher (201):
Gpd1, Cyp2e1, Gdf10, Ucp1, Tkt, Aplnr, H1f0, Scn4b, Elovl6, Tspo, Lypd8l, Tecr, Cd34, Cnst, H19, Fgf12, Sod3, Thrsp, Csrp1, Retn, Acly, H2-Eb1, Csde1, Bdh1, Cnn1,
Ifi27, Oasl2, Tmem45b, Psap, Ccn3, Fstl1, Krt19, Fbn1, Crip1, Ltf, Shisa5, Fbln1, Cd74, Bscl2, Cebpa, Fhl1, Tmprss13, Hp, Bpifa1, Plac8, Otop1, Pygl, Cyp2f2, Hamp, Mgst1,
Tapbp, Reg3g, Slc2a4, Pdk2, Bkgd, Lypd2, Ccl8, Kdr, Fbxw7, Wfdc2, Ccdc3, Idh3b, Inppl1, Upk3b, Axl, Lrrc3b, H2-K1, Ifi27l2a, Fasn, Ly6a, Bpifb1, Itpripl2, Gask1b, Dynlt3, Acat2,
Cidec, Vopp1, Lgals3bp, Sult1d1, R3hdm4, Scgb3a2, Tagln, Idh1, Grn, Stard10, Acaca, Irf7, Scd2, Aoc3, Ighm, Vsig4, Mfap4, Jchain, Inmt, H2-Ab1, C1qb, Dbi, Itih4, Acsl1, Pam,
Nfe2l1, Pigr, Rbp1, Myl7, B2m, Mxra8, Acta2, Adipoq, Srebf1, Cdo1, Gypc, Myl9, Slc17a7, H2-D1, Emcn, Nppa, Nr1d1, Ak1, Pdcd4, Pf4, C3, Ifitm3, Ppp1r14a, Ecm1, Marf1,
Cib2, Scd1, Agpat2, Nudt4, Pdlim4, Cbr2, Slc41a3, Sulf2, Scara3, Cd24a, Dkk3, Slc25a1, Scgb3a1, Retnla, Tcap, Anxa1, Itga8, Csrp2, Lgals3, Smyd1, Pcp4l1, Pfkl, Pygm, Atp1a1, Mpeg1,
S100a16, Smg7, Kcnj3, Mid1ip1, Plvap, Apod, Efemp1, Arxes2, Flna, H2-Aa, Tmem250, Cidea, Prkar2b, Igfbp6, Actb, Gpx3, Ucp2, Psmb9, Pcx, Igfbp5, Ephb4, R3hdm2, Tpm2, Cytl1, Cfd,
Ppbp, Fmo3, Clu, Aldh1a1, Bgn, Pgd, Timp2, S100a6, Mlana, Hspb7, Cmya5, Scgb1a1, Ca3, Irx3, Sln, Aldh1a7, Serping1, Myoc, Trarg1, Postn, Pon1, Kcnh2, Wtap, Rrad, Mybphl,
Igfbp4

Set: MGS817 Murine age20wk heart failing apoE deficient cystamine 1mo v control GSE25768
Study: GSE25768
